Organism: Homo sapiens
Source: Harmonizome dataset NIBR DRUG-seq U2OS MoA Box Gene Expression Profiles
Set type: drug perturbation
Association: gene-drug perturbation associations by differential expression of gene following drug perturbation
Measurement: gene expression by RNA-seq

Increased expression (982):
MT2A, CTSB, RPL10A, TIMP1, UPP1, RPL12, MT1E, EIF1, RPS9, IL18, ATF4, RPL3, RPL37, VIM, DEFB103B, CD63, ITM2C, RACK1, RPL13A, NBEAL1, GSTO1, EEF1D, MRPL13, SQSTM1, RPL15,
MYCT1, RPS27, NNMT, DCDC2C, RPL7A, RPL28, FTH1, RPL4, PFDN5, NPC2, RPS18, SLC3A2, DDIT3, ETHE1, GDF15, RSL24D1, RPS8, RPLP2, AMTN, RPL32, HTN3, RPL31, EIF3K, CPNE7, GLRX,
AADAC, AKR1A1, RPL36, RPL38, PRR9, EIF3D, CEBPB, RPL23, BAG1, CCL3, HTN1, RPS2, SLC25A6, HSPA8, EIF3L, ESM1, SAT2, CATSPER1, BLVRB, CCNB1IP1, CSTB, SPNS1, UBA52, HLA-E, RPS4X,
MMP3, UBC, RNF181, SSR3, NUPR1, ITGB5, LRRC75A, TPT1, MT1H, RPL22, FAU, RPL9, PPP1R15A, DMKN, IFFO1, HMGA1, CSNK2B, GPX4, LAMA1, EEF1A1, TMBIM6, EEF1B2, LETMD1, GABARAPL1, SH2D5,
GRN, ZNF581, VPS28, RPS5, SELENOW, GALE, RPS6, KRT18, COMTD1, HRNR, ZFAND2A, RPL8, LGALS3, TAF1D, TRIB3, YDJC, RPS24, IMPDH2, RPS7, TNFRSF12A, UBXN1, C19orf33, NLE1, GABARAP, RPL5,
HRK, CIRBP, CYSTM1, GOLT1A, SMAGP, RPL35A, NOP53, NME1-NME2, TRIML2, ERCC1, VAT1, EGFL7, KIFC3, UBALD2, RPL26, IL24, RPS11, TOM1, TXNL4B, S100A6, PDLIM4, RNASEK, NT5DC4, SPINK1, RPL35,
EMILIN2, MYL12B, ACTN2, PRDX5, EIF4A2, BEX2, FBXO32, NPIPB5, PAEP, RPL18, EXOSC5, ITPA, ABTB1, RPL41, RPS15A, RPSA, TM4SF1, CASP4, ARL9, TRAPPC6A, SCG5, RPL36AL, CD44, DPP7, RPL18A,
IMP4, PLK3, RPL7, TM7SF2, ZNF554, TXNRD2, NT5C, SLC25A3, APEX1, CCL3L1, WASHC2A, STX1A, LTAP1, HSD17B14, MPG, MROH1, VGF, NENF, SFTPA2, WDR45, CPNE1, PABPC1L, BLOC1S1, HEXA, NME2,
PPY, HAGHL, SSR4, FAM86B2, POLD4, PEA15, AGTRAP, PSMB4, ACD, C1orf54, SLC20A1, RPL6, NOB1, AVPI1, PHB2, ABHD14A-ACY1, MFSD2B, RPS15, RPS3A, STK16, RPL27A, NDRG1, NAT9, GADD45A, EPAS1,
RPL30, PARP6, C1orf50, PHC2, TXNIP, FTL, CLEC1B, SHC2, MCRIP2, IGFBP7, NATD1, RPS13, RPS25, MGST3, LY96, PSMB8, POLM, RPS10, HPS1, TBC1D10C, DUSP2, KISS1, WASHC2C, SPOCD1, GDAP1L1,
GPR137B, TMEM222, ALKBH7, SARNP, AEBP1, WIPI1, RGL2, RPL34, RPS3, YBX3, VEGFB, POLL, RPP25L, IL11, BEST1, SMDT1, RPLP1, CSAG3, RETREG3, RPL37A, WBP2, EXOSC1, SLC25A5, ISG20, MAFF,
NPIPB13, COPRS, MICA, IER2, DNAJB2, RPL19, MFGE8, LTBR, OCIAD2, RPL29, TMSB10, P2RX4, MAD1L1, OPTN, RPS12, WASHC1, TRIB1, CD22, PSMD4, BRD9, LTBP3, PABPC4, CLCN7, ARHGAP27, DDTL,
UBXN6, NOA1, XAGE5, AIG1, GMFG, RBMS2, MT1X, PPP3CA, ATP6V0B, NPIPB15, TRMT112, NPIPB7, NOSIP, EIF3H, BBC3, RBCK1, PSG4, VCX, EIF4B, ANKRD1, SLC41A3, ASB1, PRH1, SNX8, ALG3,
PLD6, S100A13, TMBIM1, RASGRF1, SLC30A3, ATP5MC2, POLR1D, POLE2, SHARPIN, ARC, CEP95, RFNG, MRRF, GULP1, DNMBP, PEX16, RPS21, EPHA10, TMEM134, DXO, CERS1, TOMM20, FAM219B, RND3, TMEM147,
ST6GALNAC6, SACK1G, DNPH1, LIN37, ERGIC3, ITGA2, WHR1, LETM2, PACS2, EVA1A, UBE2Z, SLC66A1, CLCN6, ALOXE3, FSD1L, ZDHHC2, SLC38A1, BCL2A1, ORAI3, AP5Z1, AMDHD2, HNRNPDL, GRINA, DGKI, HDAC5,
ESRRA, ARHGEF28, DLGAP4, HMOX1, RNASE1, SLC2A3, ITGA3, HGS, ALOX12B, FNTA, PQBP1, TAMM41, CUTA, NBR1, MRNIP, NEURL2, ARHGEF2, FBXW8, BRD2, PLGLB2, EMC9, MGLL, CHURC1-FNTB, PDPR, IGBP1,
MYC, DLL3, TTYH2, COQ8A, PPOX, SLC16A6, DELE1, RHBDD3, RORA, KANK3, PLEKHO1, RXRB, NAGLU, ARHGEF18, NPIPB8, GPR108, TXNL1, RHBDD2, PIK3IP1, SMIM29, PLXNA3, RMND1, CDPF1, CTSF, VAC14,
WWP2, ADAMTS16, MXI1, RFTN1, ASGR1, PXDC1, CHMP4C, TGM2, UAP1L1, EFHC1, CD59, ST3GAL6, TFPT, SELENOM, DHPS, IGDCC4, XDH, NMRK1, SPHK1, TRNP1, AUP1, PHF1, SLC38A6, GADD45B, DGUOK,
SS18L1, EIF3F, QRFPR, LYPLAL1, SERF2, CCNDBP1, THG1L, HEBP2, SUMF1, LPXN, TSLIG3C, TSTD1, EMP1, DUSP12, TRPT1, ZNF114, ECI1, GMNN, CES2, ETV4, RABGGTB, RPL14, CUL7, UNC13A, WDR13,
MEGF6, SURF2, YPEL3, POLR2G, CLIP2, PSG9, RNF114, ATP5PD, PLXNB2, REPS2, EIF2B2, RPL22L1, NPDC1, UXT, KRT34, HS1BP3, GPX1, LHX5, ARRDC2, CACNA2D4, TRIM66, LCE1B, ATG16L2, CTSA, SOX8,
PLIN5, LIAS, DEMA1, TKT, NSA2, PCK2, GNPTG, MDP1, PPP1R35, TRMT10B, CMTM3, MRPL10, SMOX, RPLP0, PLEKHM1, TATDN1, SOD2, HINFP, PHLDA3, EIF3C, OOEP, TRPV2, AHCY, VPS11, GPRC5C,
ABHD14B, TRAPPC2L, TMEM150A, EPG5, IFI30, COLQ, IBA57, TP53I3, PLAAT1, PMPCB, SLAMF7, GREB1, PGPEP1, RASGEF1C, RINL, MRPL21, EIF3M, CSKMT, CCNL1, ZNF593, TLCD5, NBPF15, ZNF783, FAHD2A, SLC4A3,
FUOM, ZNRD2, ABCD4, TPCN1, HMGCL, TUBA3E, BEGAIN, ZFP36L1, THOC5, POLR3C, FCSK, AAMDC, SP140, CYP27B1, ZNF853, TM4SF19, ST13, SLC39A13, TOLLIP, REEP5, TNFAIP8L2-SCNM1, KRT7, ARHGAP22, NPC1, BEX4,
TTC21A, HDDC3, TTC19, THNSL2, ABL2, FBXL13, ATIC, BTN3A3, LRPPRC, LBX2, NFU1, OSER1, HDAC11, DNAJC4, DRC10, RELB, SYTL3, FAM3A, DENND6B, TGFB1I1, LAMTOR1, DRAXIN, MIMS1, TOX4, GPSM3,
YIPF3, FAM174C, GPR176, TRPV1, MAPKAPK3, CERS4, PI4K2A, TTLL3, PLIN2, CORO2B, ZNF550, TMEM220, LIMS3, DEDD2, PEX5, ZFPM1, RPP21, NSMF, UROD, NOL7, CDC42EP2, TRMT61A, IL1RAPL1, CDK7, SGK1,
GPANK1, GLMP, CLN6, CTDSP2, POLR3D, ZSWIM8, TPSB2, SLC43A1, CARD18, GALNS, CTBS, RAPGEF3, MRPL51, RGS10, NOXA1, DTNBP1, LAIR2, NACA2, ANTXR2, MMS19, SLC9B2, SGF29, STYXL1, PRX, RYR1,
DNAH17, CBARP, CIAO2B, PPP1R18, PI4KA, TMEM101, BEND5, DNAH3, LAMA4, VSTM1, GTPBP1, RNMT, CYB5R1, TMEM192, KLF7, C8orf33, PLCD3, NEDD4L, CLCNKA, CA3, CHKA, METTL22, MOSPD3, ZNF33B, USP36,
FAHD2B, WHAMM, CAMK2N1, RAB32, SLC27A1, RPL23A, PLEKHM2, SLC15A4, NR4A1, ITPRIP, BOK, TPM2, FLYWCH1, UNC93B1, NTRK1, ELP2, ATG12, ZNF773, TNFRSF14, PPFIBP1, SERPINB8, NOTCH2NLC, CD55, SELENOH, NACA,
DCLRE1C, KIFC2, MCOLN1, U2AF1L4, RIOK3, SERINC3, NDUFB4, NAPRT, TMEM14C, SCMH1, COX4I1, UTP14A, MC1R, RPS17, TAPBPL, POMZP3, BTG1, KCNN4, GCNA, FAM24B, HMGA2, A2M, H6PD, ARSG, VPS41,
ADTRP, CACNA1H, CALCOCO1, LRP10, KLF2, FOSL1, NDUFS4, EDEM2, AXIN1, FTCD, THBS3, SURF1, ARMC10, ING4, AGO2, ATG2A, BFAR, HSP90AB1, ULK3, NTAN1, SYTL1, FKBP15, B3GALNT2, CAMLG, PIM3,
MTCH2, TEPSIN, WDR35, EGFR, AURKAIP1, PLEC, POU2F2, MGAT4B, SLC12A9, UFC1, SLC38A7, NANOS3, ETNK2, PSMB7, PARP3, ALS2CL, ERICH1, GSTT2, DORIP1, KLHL26, NEK8, RRAS, KLHL21, ZNF334, ATP6V1F,
ATP6V0E1, PLEKHH1, PRELID3A, FAM86B1, CTSD, CTDSP1, MCL1, RYR2, ANKMY1, TRNAU1AP, DGKD, ZNF622, NPIPB6, LGALS7B, RPS14, RPL27, GKN1, PHYKPL, SPSB3, PPP1R1C, WDR54, ZCCHC7, ITPR3, KLHL36, ABCA3,
VGLL3, TUBA3D, GLB1L3, MYSM1, NT5C3B, WDR83, TBL2, CRELD1, NBPF19, GUSB, NUDT18, COX6B1, PABPC1, METTL27, DYM, MIPEP, ANKRD10, IGF2R, PLPP5, ZNF517, COX5A, PCID2, LSM11, MIMS2, MZT2A,
COQ6, DHRS7, RPS27A, ACP6, TAF4B, TMEM54, CD68, CDK10, ZFYVE1, MCRIP1, AREG, MED15, ALG5, MRPS21, LAMB1, CHI3L1, ANKS3, GARNL3, CCN2, TFPI, DLGAP3, MTMR14, CD163L1, CYTH2, TRADD,
ST20-MTHFS, NBAS, RPL36A-HNRNPH2, ZNF875, KLF6, EGR1, JOSD2, GHDC, LGALS8, SLC29A3, SYF2, TRMU, SLC6A8, PLEK2, ERP29, PPCDC, MLPH, CARD11, KLF15, KCNH8, DRC4, SLC2A11, ZNF524, ZNF76, SLC35D2,
UPK3BL1, NPIPA2, SELENOS, SPSB2, DUT-AS1, SHC1, COLEC11, NBDY, BCL2L1, DOK5, SLC22A15, RHOF, HSPBAP1, FRY, PTDSS2, CNPPD1, FBF1, CORO1B, NECTIN4, R3HCC1, ACVR2B, UQCRH, CORO7-PAM16, PTPRE, METTL23,
NAV3, ZNF319, FNBP4, ETV7, DDOST, LYRM9, DNAJC25, LYPLA2, LMF1, POMT2, SCNN1D, WDR74, NFKBIL1, MECR, HEMK2, HID1, MCTP1, RHBDF2, LAMB3, PARP11, GAB2, HSD17B11, SAGE1, NSMCE2, FBXW5,
RSPH3, RRAGB, FBXO31, NBPF12, TSLP, APBB3, TMED3, CLIC1, BBS1, MTA1, KXD1, TRIM46, CERS2, OBSCN, MYO7A, NPM3, TANGO2, MLST8, PHKG1, DUSP5, PINLYP, AGO4, TMEM94, MAP2K5, MYL6B,
PDCD11, NDUFC1, ZNF433, MVD, XPA, FRG1, TNK2, NT5C2, DENND3, TPCN2, UFD1, EMC3, C8orf82, TM2D1, CLASRP, TEAD4, NPRL2, CREBRF, LZTR1, APH1A, CELSR3, CST7, PKD1L2, NFKBIE, CHKB,
OGDHL, SLC25A38, SERTAD1, UCN, C3orf62, SLC25A37, CHMP4B

Decreased expression (992):
DHRS2, VPS72, JPT1, TFDP1, DTYMK, TK1, TPI1, RRM2, REXO2, TMSB4X, SPARC, CENPM, BIRC5, MAGED1, HNRNPAB, TUBA1B, TUBB, MCM3, TACC3, STMN1, NDUFAF8, TUBB4B, ENO1, POLR2L, MYBL2,
CCNE1, NAA38, COTL1, PRDX1, SDF2L1, PDLIM1, XRCC6, POP7, SIVA1, MYL6, CLU, COX8A, CDC20, SUMO2, GSTM4, KRT10, TUBG1, POTEF, EDN2, HAPLN1, HSPB1, AKR1B1, POLR3K, CCT7, MRPL14,
CENPX, DNMT1, ATP5MC1, UQCRQ, HNRNPD, THY1, ATOX1, PKM, PDZD2, TYMS, FEN1, CLPTM1L, ILF2, PGK1, UBE2C, MARCKSL1, PLCXD1, CYCS, SERPINH1, YWHAQ, PARK7, CDC6, GINS2, PGP, CYB5A,
RBP1, COL1A1, MICOS10, CKAP4, UQCR10, LOC112694756, CALM2, DNAJC9, ERH, PCLAF, DDIT4, TPM1, UQCC2, CRYAB, KRT75, FSCN1, CCDC167, ANAPC11, GPC1, LMNA, CNN3, SRSF9, SMARCB1, TCF19, ANAPC15,
MEA1, E2F1, PHPT1, MRPL41, NREP, NEDD8, SNRNP25, CDKN3, PSMD2, AP2M1, DNAJC8, GNB1, AP2S1, SNRPC, USP5, GLS2, ROMO1, CRABP2, EDARADD, LOXL1, CNOT9, FSTL1, CALM1, PRPF19, MRPL30,
LSM4, UBE2L3, SCARA3, SNRPG, NDN, S100A4, RANBP1, CALR, NDUFS6, ZNHIT1, RRP36, NUDT15, CCDC80, DNAJC5, LDHA, APLP1, LRPAP1, MTHFD2, PDIA6, CXCL14, TMSB15B, MCM6, TFRC, AURKA, ZWINT,
POLR2F, TMPO, PPP4C, S100A10, AP1M2, DYNLL1, ADI1, C1orf122, MYL2, PTMA, NTHL1, TMEM160, KCNJ3, TIMM8B, PBK, TMEM106C, GNAS, TMEM109, VCP, MRPS11, BMP4, CDCA8, RAP2B, TPX2, TEDC2,
RBM14-RBM4, PFN1, NES, XPO1, CLSPN, PARP2, RAN, ATP5PF, CDCA3, NDUFB2, BEX3, LMNB1, ERG28, ATP5MF, CDK2AP1, SDC1, PFDN1, SEC61B, OLFML3, CDC45, DEF8, GPX8, MELK, TIMP3, ZNF749,
YWHAE, DPP3, MCM5, DYNLL2, TUBA3C, EIF5AL1, ACKR3, YWHAH, FKBP1A, ID1, PPM1G, POLA2, TRIM28, PLK2, SRP14, UQCR11, CENPF, KRT80, SAC3D1, CALU, P4HA2, MYCBP, KIF4A, DYNLT1, TOP2A,
CISD3, SNRPB, EIF4E2, SKA1, SDC2, CBX1, SKA2, ANXA6, NFIB, CPA4, PRC1, PSRC1, TAGLN, ELAVL1, CD81, HRCT1, EI24, WFS1, TMED9, PSMB5, PXMP2, CDCA4, FADS2, ZCCHC24, MYL9,
ACOT7, MICALL2, EIF3B, ASF1B, TRAPPC1, RAB7B, DCTPP1, CHAC1, TBCD, PAF1, ITGAE, UBL4A, NEURL1B, SRMS, ZXDB, RNPS1, CSE1L, GID8, ECHS1, LRR1, PRDX2, TMEM37, CENPW, ARF3, CKAP5,
STIP1, CRELD2, DNAJA1, PDXK, KANK2, SMARCA4, IGFBP5, MRPS34, DAG1, ARL3, PKMYT1, NCAPH2, NPPB, CDCA2, C1QTNF2, SACK1D, CNPY4, CALM3, STARD7, RPN1, SF3B5, KRT81, NUDC, MXD3, LAMA5,
MPRIP, GPS1, LAYN, UBE2N, HSPA1A, YBX1, DPYSL3, RAD54L, CCNA2, BRK1, ANAPC5, POMGNT2, TOMM5, POLR2E, MAP7D1, POLR1A, MKI67, BCAR1, RTF2, TNNT2, ELOB, CDC42, SHCBP1, SPAG5, COPS6,
KPNB1, GINS4, DTL, HMX2, MN1, KIF23, SLC25A10, TRIP13, PCLO, PGRMC1, FOXM1, NUP62, ANP32A, PCBP1, CA12, MAGEA3, NT5DC2, SH3D19, KIFC1, SF3B4, UBE2J2, HNRNPC, KIF20A, IGFBP6, CCNB1,
CBX2, IRS1, MRFAP1, UBE2E3, SLBP, C1orf198, PRDX3, SAFB, EPHB3, GSDMD, HACD3, NUCKS1, ZNF580, CDKN2C, PSMD8, CDKN2D, POLD1, HDGF, OIP5, RAB8A, E2F2, SUV39H1, PARP1, IDH2, CKB,
CCDC85C, EDIL3, PSMC3, COL16A1, CDCA5, JTB, PHGDH, SPC25, ATP5F1E, WDR76, ICMT, KIF2C, L1CAM, GRB2, GLRX5, TPGS2, CENPO, KDELR3, COX7A2, FOXS1, UBAC1, CDC42EP3, ARL4C, APOBEC3B, CAPN2,
LAPTM4B, CAPNS1, ARID1A, AKIRIN1, USP1, CDC25A, UBL5, MAP3K20, MCM7, TUBA4A, BOLA3, ANLN, PGRMC2, LCTL, RBM8A, JADE1, SEC13, SEPHS1, FANCD2, NDUFB10, HMGB3, TAGLN2, INPP5J, PRPF31, RASSF4,
NDUFA9, FOXP1, MCRS1, MOB3B, OST4, MPP2, RTCB, MINDY4, ANP32E, GAS2L1, HNRNPA2B1, LMCD1, WNT11, EIF2S1, ADNP, UCP2, SENP3, KDM1A, ARHGEF39, AMPH, MRPL12, LGALS3BP, LARP6, POLE4, PALLD,
UQCC3, ARL6IP1, MCM10, ROGDI, NEFL, SCD, HSPBP1, SPC24, MMACHC, CHAF1A, KHK, MTHFD2L, HMGB1, PSAT1, TMEM14A, ORC6, EEF1A2, RAB26, PSMB6, HAUS8, FOXO6, PGAM4, PTRHD1, TTF2, GLIPR2,
ITPKA, PLAC8, HSPA5, DSN1, HIRIP3, AK1, GINS1, KPNA2, LRIG1, ANXA10, STRA6, SREBF1, CHCHD2, PPME1, ESCO2, EIF4G2, PSMD3, MAP1B, ZKSCAN2, SAR1A, ARHGAP11A, PAPSS2, PDIA4, MORF4L1, ADGRG1,
MLF2, FGF21, BUB1B, NXT1, UBE2V2, STARD8, PPP2R1A, RAD51C, TAF11, C1orf53, PSMA4, GPT2, LAGE3, RUVBL1, FUS, LMNB2, TROAP, RAB23, MRPL57, ATP6V0C, CHST12, MTHFD1, GALNT2, NFKBIA, MAPRE1,
VANGL1, PLCE1, POC1A, HMGN3, CAMK2G, TSEN15, DNAJB1, TNNI3, THAP11, ANXA2, NDUFS8, RAD21, DLGAP5, LMAN2, PCBP4, SPPL2A, NSD2, ESPL1, ASPHD2, MFSD2A, USP39, WNT5A, PRR11, PDPN, C5orf46,
PSMG3, COMMD4, FXYD6-FXYD2, CNN1, GLO1, ADAR, ASRGL1, ALDH3A2, NXN, GTSE1, S100A2, DUT, DENR, AURKB, CBX4, CENPN, BABAM1, LINC02762, RACGAP1, ARF5, DAAM2, RNF187, TECR, UGP2, RNASE3,
TMA7, RAD51, NDUFA2, KIF22, CHST14, PTTG1, UBE2T, PFN2, RAB15, KNSTRN, ACTN4, PPP2CA, CCL26, SERTAD4, NME4, TOR3A, HNRNPA3, PARD6G, RIPOR2, ZNF511, FOLR2, TIMELESS, PPDPF, SMCO4, FADD,
C4orf46, BAG2, UNG, MIEN1, RNF34, NONO, TXNDC5, LRRN1, HYAL2, RBFOX2, CYB5B, ARRB1, MRPL20, LRRC59, BCL2L12, PDE7A, KIF18B, MYH10, NDUFS5, NAP1L4, CBX5, MPZL1, ADNP2, PLK1, HMGB2,
FAM111A, MAPK1IP1L, SZRD1, MAGEA1, MED6, ERI3, TXNRD1, C12orf75, PIMREG, GLYAT, CARHSP1, KPTN, DDX3X, CSTF2T, CCND1, MRPS14, PAFAH1B3, DBN1, HNRNPA0, NDRG3, CAVIN1, EIF4A3, DNAAF3, EZHIP, DHX30,
CKLF, ATP5F1B, AP1S1, FHOD1, IMMP1L, AP1B1, SEPTIN11, GMPPB, VKORC1, MRPS10, CCDC34, PLEKHG3, NUDT1, HYLS1, PACSIN3, TAF6, CREB3L1, KIF5B, CNDP2, IDH1, NACC2, BOP1, SHMT1, THOC6, MRPS7,
EMC8, DEPDC1B, NDUFB7, GTF2A2, LPCAT4, SRP9, MMP23B, TLN1, MYH9, SEPTIN2, FTSJ3, CDC25C, ATP1B1, HDLBP, GGH, SND1, SYNPO, KRT14, ISG15, YWHAG, RAB5IF, PMF1-BGLAP, MAGEF1, RTL8C, LSM1,
CCNI, PRMT2IP, GNB1L, NCAPH, TIMM13, NDUFA13, FKBP1B, SS18L2, MFAP1, NDUFA11, NPPC, AP2A1, SHB, SNRNP70, TBCB, TGM1, CRIP2, OAZ1, MZT1, COPS9, CCNF, MGME1, TXNL4A, KIF11, PMPCA,
CANT1, JPT2, PCMT1, TNS1, DGCR8, TRIM6-TRIM34, C6orf15, BIN1, LBR, BIK, PSME3, MTCH1, EWSR1, LUZP1, TP73, MFAP2, PSMD1, FZD2, SMAD6, GNAI2, PLS3, SELENOK, TUBD1, TIMM29, WDR82,
COX17, SALL2, COXFA4, CLDN4, SLC31A1, FANCA, TENT5B, BCCIP, TCF7L2, DCTN3, UHRF1, PDK3, LRRC20, AKR7A2, ARL4D, GOT2, HNRNPM, TARDBP, BRI3BP, APEX2, BUB1, GPC4, KANK1, RING1, TAF13,
PRELID1, GSN, SPATA33, SUPT16H, PNKD, LUC7L3, GAMT, HCFC1, EFHD2, SAE1, ADRM1, SRFBP1, CNN2, EID2, HSH2D, RAB1A, ZCCHC17, RUSC1, TBC1D31, NPLOC4, GALNT17, CKS1B, B4GALT1, LAS1L, VPS45,
RPS27L, AARD, SS18, CCDC102A, JARID2, PSMC3IP, EID1, ABCF1, ECH1, MRM2, NCAM1, SERPINB6, PIK3R3, USB1, C11orf24, PACSIN2, HEXIM1, CFH, EXO5, DDX24, STEAP3, SDHAF3, BRICD5, PSMD13, RBMS1,
NHP2, RBBP7, SERTAD3, HUWE1, SLC39A3, GORASP2, EHD4, CTXN1, ARSI, TEF, KCTD14, TIPE1, NCOR1, NOLC1, GLI2, HDGFL2, PCIF1, RRM1, KDELR2, CCNB2, LSM7, UBE2K, VDAC3, NOP56, CSDC2,
LOXL4, OAT, ZBED11, LHPP, NECTIN2, EMC10, ID3, PSMD10, PSD3, CALD1, PRKAR2A, CAP1, PDAP1, DBI, SET, RAB5C, MPHOSPH6, CADM4, CALB2, PSMA7, SVIP, CYREN, B4GALT5, UBE2L6, HES6,
P3H4, SLC22A17, KIF20B, MAPRE2, MSL1, COMMD3-BMI1, BABAM2, DKC1, HNRNPU, APOLD1, MESD, GUK1, ARPC2, PSPH, TMEM167A, METTL4, WDR77, BICD2, VLDLR, ZBTB5, TUBA1A, PPIL1, ALDH1B1, POLR2J, CMSS1,
SMAD3, TASOR2, ZFHX4, COX6C, HENMT1, C19orf73, PPP1CA, NDUFS2, INTS5, PRKDC, CDC7, SFRP1, EHBP1, CAPZA1, PPP1CC, STMP1, GATA4, CHAF1B, CHTF18, KNOP1, AGFG2, SH3BGRL3, SUOX, KTN1, PRKCA,
CNFN, UBA1, SYNCRIP, ABLIM1, LETM1, LMBR1, MAGEA6, FIGN, AUNIP, RNASE12, CIAPIN1, ZNF71, COL18A1, HSD17B10, PSMD14, UBE2J1, HSPE1, FBXO2, SMARCD1, TIMM10, DPYSL2, PDLIM2, KLHL25, SMAD5, CD70,
COA3, TRIM58, URGCP-MRPS24, LSM10, ANP32B, CTCF, TMEM138, EIF2AK2, FAR1, FAM20C, HDAC2, TTC1, LMO4, SNF8, CAMK1D, POLD2, EIF2S2, APMAP, CCDC28B, NCAPD3, SAPCD2, PPP1R14C, ITGB1BP1, CXADR, TMCO1,
SYNGR1, CDK1, CDCA7, ALPK2, CS, FKBP4, PGAM5, KIAA0232, PRPF8, SSRP1, NFATC3, ANXA11, TGFBI, HAT1, PPP2R1B, RFC4, CKAP2

Gene list: AA-68-OJ16_10uM
Dose=10uM, (3R)-3-methyl-4-[5-[(3S)-3-methylmorpholin-4-yl]-2-(1H-pyrazol-5-yl)-[1,3]thiazolo[5,4-d]pyrimidin-7-yl]morpholine (Novartis, 145996536)
Link: https://pubchem.ncbi.nlm.nih.gov/compound/145996536
